Organism: Homo sapiens
Source: Harmonizome dataset CMAP Signatures of Differentially Expressed Genes for Small Molecules
Set type: small molecule perturbation
Association: gene-small molecule associations by differential expression of gene following small molecule perturbation
Measurement: gene expression by microarray

Increased expression (98):
ABCG1, ACSS3, AGO4, AMACR, ANGPTL2, ANKFY1, AP1S1, APC, ARHGAP26, ARVCF, ATP2A2, BAHCC1, BCAN, C1orf54, CA9, CACTIN, CASS4, CCKAR, CD2, CDH4, CEP41, CNOT4, COPE, CPNE7, CYP2C9,
DCN, DNAI4, DNAJA4, DNASE1L2, DUSP7, ELSPBP1, FLT3LG, FNTB, FSTL3, FUT7, FZD10, GGA2, GREB1L, HDAC5, HNF4A, HPS4, HSD17B14, ITGA7, ITIH3, KCTD14, KLHL29, LMF2, LMTK2, MTHFR, MZF1,
NLGN1, NPY6RP, ODAM, PASK, PCDHGB6, PIK3R5, PKNOX2, PRKACG, PTCRA, PTGDS, PTPRD, PTPRR, RAB26, RAB6B, RAD50, RAD51B, RAD51D, RAPGEFL1, RETREG1, RGS12, RIPOR2, ROCK2, RPL35A, RUNX1T1, SATB2,
SCD, SENP3, SFTPD, SIRT3, SIRT5, SLC18A1, SPOCK2, SPTB, ST3GAL5, STAG3, STS, SYK, THAP9, THPO, TJAP1, TK2, TRIM25, TUT4, UBA6, UBXN1, ZFP30, ZNF280A, ZNF589

Decreased expression (99):
A1CF, AATF, ACKR3, ACYP1, ADGRG2, ANKRD36, APOL6, APPL1, ARL14, ATP10D, BCL2L2, C5, CCDC68, CHKB, CHMP6, CHPF, CLSPN, CORT, CTSO, CWC25, CYP27A1, DHRS11, DNAJC3, DYNC1I1, EFNA3,
ELOVL4, ERMAP, ERN2, FADS2, FGF13, GATC, GCA, GLCE, GNAZ, GPHN, GPR137B, GSTZ1, GTF2H2B, HAUS6, IMPDH1, INPP5E, IQCE, IRF1, KCTD15, KLHL12, LRP5L, MACIR, MANEA, MATCAP2, MCM3,
METTL25B, MRPL2, MTRF1, MYLK, NME6, NPM3, OAS3, ODF2, PARP16, PECR, PLEKHO2, PMCH, PRKRIP1, PRMT7, PRSS16, QTRT1, RAB3A, RCBTB2, RMND1, RNF121, SCAMP5, SCN1B, SCYL2, SELENBP1, SLC39A7,
SPATA7, STX5, TAF15, TAGLN3, TBL3, TDRD7, TMEM62, TPMT, TPST2, TRAPPC14, TTPAL, UBQLN4, USB1, USP27X, VPS11, ZBTB10, ZBTB39, ZC3H12A, ZDHHC14, ZFP69B, ZNF276, ZNF571, ZNF668, ZNHIT2

Gene list: repaglinide-5862
